Organism: Homo sapiens
Source: DSigDB
Evidence: expression signature from Connectivity Map microarrays

Down in MCF7 cells (280):
LOC100505991, RAB1A, HSPD1, HSPA4, UBE2M, TAB2, GPX3, TPD52L1, YBX1, ZWILCH, NMD3, MIR3620, OCRL, PTK2, DDOST, RAB5C, LSM4, COMMD10, COPS8, MRPS12, ATP6V1A, MPDU1, CCT2, EXOSC2, NBPF11,
MSH2, RANBP9, MBTPS1, POLR2J, TKT, CA12, GATAD1, TPM1, SPCS2, DCTD, GNAI3, SRSF1, TUG1, TFAP2C, THBS1, HSP90AB1, TNFRSF12A, CDV3, UPK3BL1, HNRNPF, DNAJB6, ARPP19, NSD2, MCM4, FH,
SMAD5, MLLT10, H2AZ2, SLC25A11, GDI2, TMED2, CDC27, UBE2N, PIGC, UBE4B, NBPF9, BRIP1, DDA1, PPP4R3A, TSPAN4, CDK1, MED6, NOTCH2, MARCHF7, NBPF8, PSAP, SENP3-EIF4A1, POLR2E, YWHAH, VAV3,
POLR2J4, ATP6AP2, HSPA8, SNX2, RHOC, JAK2, KLHDC3, AIP, ITPR3, CLINT1, CAPN7, MAP2K2, WASHC4, FUS, BAG2, RRM1, ERG28, GADD45B, APPL2, CLIP1, TBL1XR1, GATD3, CALM2, TMEM135, TIMM23B,
CSNK2A1, CALM3, POLR2J3, MAGOH, WARS1, OGT, YIPF5, GART, MEX3D, RANGAP1, PTPN11, DBNDD1, CCZ1, GANAB, AGA, CCZ1B, ZFYVE21, LAPTM4B, YWHAE, ARFGEF1, NCOA3, TPGS2, TMX1, TIMM44, ID1,
DPM2, RNFT1, CHRNA5, PSEN1, GDE1, MAZ, SENP3, R3HDM4, ZNF148, TCAF1, LAMP1, HBS1L, WAC, HNRNPC, PDAP1, PGK1, LDLR, CD99, PRKAR1A, RYK, PTBP1, SGPP1, ATG5, NBPF7P, NBPF10,
ENO1, TPD52, IL13RA1, PLK1, CAT, MAP3K7, CALU, SH3GLB2, RHOBTB3, ASAP1, SELENOT, CALM1, TUBD1, RBM5, EIF5A, APLP2, BRCC3, CDC37, ERMP1, TRRAP, NBPF15, VAMP3, DAZAP2, RAB14, GYG1,
GET3, CBX4, SMARCA4, ACTB, XPO7, MGAT4B, DDX3X, AKAP1, SNRPB, CD46, PRKDC, SNORD14C, DHX38, KPNA1, ASPH, GFOD1, MIR4745, SOS1, STIP1, ZNF207, REL, MSH6, PTER, ACLY, SKAP2,
C6orf62, CREB1, WBP11, ATAD2, NAPA, CRK, TP53, FOXO3, DVL3, FAM120A, AP1S1, ALDH18A1, B2M, RPS6KB1, HMG20B, NUP62, FOXO3B, TFDP1, SQLE, CAPRIN1, GLUL, RNF38, YWHAZ, PGRMC1, RFC5,
ELOVL1, PRPF4, RBBP4, PTPRF, DHX15, TMEM230, PPIF, PTPN12, NCK1, POGK, SLC39A8, PICALM, ATP6V1C1, TSPAN1, CSNK1A1, GNL3L, DLG1, TBC1D3P1-DHX40P1, CD58, ACOT7, EBP, BLVRA, MAT2A, WDR1, PSMC3,
CLPTM1, UBE2S, DIMT1, TIMM23, GLRX3, NFATC3, AIDA, RFC3, GNB5, ARF1, VDAC1, POLR2J2, GAPDH, EIF2S3, SDHC, SNORD14D, MUC1, SLC29A1, RDX, NPRL3, NBPF12, TAGLN2, GLE1, CLDN3, GLUD2,
CCNE2, NBPF14, PRPF40A, XPNPEP1, P4HB

Up in MCF7 cells (12):
MSMO1, HMGCS1, SLC2A6, SQLE, SLC7A11, INSIG1, CALM2, CALM3, DDIT4, SF3A2, CALM1, RNPEPL1

Compound: PHA-00665752
